Organism: Homo sapiens
Source: Harmonizome dataset LINCS L1000 CMAP Signatures of Differentially Expressed Genes for Small Molecules
Set type: small molecule perturbation
Association: gene-small molecule associations by differential expression of gene following small molecule perturbation
Measurement: gene expression by L1000 assay

Increased expression (180):
1060P11.3, ACKR3, ADA2, ADH1B, ADIRF, AHCY, AIF1, AKAP8L, AKR7A3, AMOTL2, ANGPTL2, ANKRD10, ANKRD11, AQP1, AREG, ASS1, ATF3, BEX4, BHLHE40, BHMT2, BTG2, C1R, CALD1, CAV1, CCL8,
CCN1, CD37, CD93, CDKN1A, CEBPD, CELF2, CFB, CGA, CHMP1B, CLDN3, COL6A1, COL6A2, COL6A3, CPE, CPVL, CTSK, CTSZ, CTTN, CXCL10, CXCR4, DENND1A, DHCR24, DLK1, DUSP14, DYRK3,
EGR1, EGR2, EGR3, ENPP1, EPHX1, EPPK1, ESR1, F3, FCER1G, FDXR, FHL2, FMO1, FOLR1, FOS, FOSB, FRS2, GAD1, GADD45A, GADD45B, GAS6, GDF15, GEM, GGT1, GLUL, GM2A,
GP2, GPC1, GPX3, GREB1, GSTM3, GUCY1B1, GUK1, H1-2, H2AC6, H2BC5, H3C10, HCK, HLA-DQA1, HLA-DQB1, HMOX1, HSPA6, ICAM3, IER5, IFITM1, IRF8, ISYNA1, JAM2, JUN, KLF10, KLF4,
KRT23, LOC283683, LOX, LRRC15, LSR, LY86, LYN, MAFB, MAFF, MDK, MDM2, MICB, MINDY1, MME, MT1E, MT1F, MYC, NMU, NR4A2, NUPR1, PALLD, PDE2A, PECAM1, PEG3, PER2,
PLAU, PLPPR4, PMAIP1, PNMA1, PPP1R15A, PSTPIP2, PTGS1, PTP4A1, PTPRO, RAB11FIP1, RARRES2, RASA4, RBP4, RETREG1, RIOK3, RND3, RNMT, RRAD, RSL1D1, SAT1, SCG5, SCGB2A1, SCGB2A2, SCNN1A, SCUBE2,
SERPINA1, SERPINE1, SERPINF1, SESN1, SNAI2, SNHG32, SOD2, ST6GALNAC2, STC2, TFF1, TFF3, TFPI2, THY1, TMEM158, TNFRSF10B, TPP1, TRIM22, TSPAN1, TSPAN4, TSPAN7, TUSC3, TWIST1, UBFD1, UCP2, VEGFA,
VTCN1, XIST, YTHDF1, ZMAT3, ZNF91

Decreased expression (114):
ZNF638, RASA1, HNRNPA2B1, TUBB3, NEK7, AURKA, OAS1, SNRPB, VRK1, KIF20A, POLE2, TMEM50A, NETO2, BUB1, AMD1, ZWILCH, MELK, DPYSL2, POLR2F, HOXB7, USP1, SAP30, ASXL2, TLR4, HPGD,
TUBB4B, RRM2, HOPX, VCAN, TMEM100, DLGAP5, NTRK2, CALM1, CSGALNACT1, ADAM10, TBL1X, MBNL2, AQP3, TNS3, TMPO, CDC20, ASPM, TOP2B, RAB13, CPA3, HMGA2, CCNA2, SYNM, PSMG1, EREG,
ZDHHC6, SPTAN1, CDC25B, SCRG1, TBC1D4, NIBAN1, TIAM1, LTF, EED, SLC26A2, ERBB3, PPP3CA, CENPA, TGFBR2, KLHL9, SOX11, DICER1, FEN1, ETV1, CEACAM6, UBR7, TLE1, TARP, HPF1, COMMD3,
RBPJ, AARS1, PDS5A, TTK, MAP7, TMX4, MYO10, MSH6, MCM3, HOXA10, CEP15, ATP1B1, ZMYND11, NUSAP1, KIF15, SMC4, FZD7, PARP2, TOP2A, AMIGO2, BMI1, PAPOLA, ECD, TACC2, GLRX,
RACGAP1, H1-0, ACSL1, ERBB2, AUTS2, HMGB1, PURA, ATP10D, GTPBP8, UGP2, ADGRG2, YKT6, KEAP1, UNG

Set: BRD-K19220233_JNK-9L_A375_24_h_3.33_um
